H2A Isoforms Interplay U2Os Siz1-Siz2 GSE131571 1
Homo sapiens, Enrichr library RNAseq Automatic GEO Signatures Human

Study: GSE131571
Set type: genes differentially expressed between conditions of a GEO RNA-seq study

Up-regulated or higher (250):
ABCA12, ABCC3, ABHD3, ABLIM2, AC004381.6, AC005102.1, AC005336.4, AC012078.2, AC067945.3, AC108938.5, AC136616.1, ACTBL2, ADAMTS12, ADAMTS8, ADCY10P1, AKR1C4, AKR1C7P, AKR1C8, AL356289.1, ALG9, AP000295.9, AP3M1, ARB2A, ARHGEF37, ARPP21,
ASB16, BANK1, BRCA2, BRCC3P1, BTG2, C1orf94, C5orf15, C5orf34, CACNA1G, CACNA2D2, CALU, CBFB, CCDC18, CCDC28A-AS1, CCL24, CCND1, CCNE2, CCNT2, CDC50A, CDH10, CDRT4, CEP97, CFAP20, CFAP57, CH17-64J14.4,
CHD5, CHN1, CHRNA9, CLSPN, CMKLR1, CNEP1R1, CNTN5, CNTN6, COL4A4, CPNE4, CRACDL, CRIM1, CRYAB, CTD-2313N18.7, CTDSPL2, CYGB, CYP4F11, CYTL1, DCK, DESI2, DEUP1, DPY19L4, DRP2, DYNLT2B, EDAR,
EIF2S2P4, EML4, EPHA4, ERBB4, ERMP1, ERP44, EXPH5, F2R, FAM13B, FAS, FBXW10B, FIRRM, FNDC3A, GOLT1B, GORASP2, GPR158, GPR27, GRIN2B, GTF2A2, GTF2IP6, HNRNPA3P7, HRNR, HSD17B10, HSPA13, HTRA1,
HYDIN2, IFNGR1, IL12RB2, IL1RAP, INKA2, ITGB2, ITM2B, KCNB2, KCNIP1, KCTD16, KMT2C, KRT6A, KRT75, LAMP1, LATS2, LIMCH1, LIPH, LMBRD1, LMBRD2, LONRF2, LRRC37A9P, LUC7L2, LYSMD3, MAGOHB, MAMDC2,
MAP2, MAPK15, MEI4, MEIG1, MEIS1, MFAP3, MGAT4A, MTATP6P19, MTCO1P7, MTMR6, MTND1P3, MUC20, MUC20P1, NECTIN3, NF1P9, NKD1, NLRP10, NMNAT2, NPAT, NRAS, NUTF2P8, NXPH2, OLFM1, OR1X1P, OR7E117P,
OSBPL8, PANK3, PAQR6, PARD6B, PARD6G, PCDH7, PCDHGB9P, PCSK5, PJA2, POU3F3, PPAT, PRNP, PTCH1, PTCHD4, PTPN3, PURB, RAD51C, RAPGEF5, RARA, RB1, RBFOX1, RC3H2, RDX, RGPD2, RNF14,
RP11-141C7.2, RP11-241F15.1, RP11-241F15.7, RP11-317B7.2, RP11-382A18.3, RP11-443P15.2, RP11-445P17.6, RP11-448K10.1, RP11-454P7.3, RP11-467J12.2, RP11-471L13.3, RP11-496H15.2, RP11-763B22.7, RP11-849H4.2, RP3-468K18.7, RPA1, RPL7AP65, RPS15AP16, RPSAP44, RUNDC3B, SEC24A, SECISBP2L, SEL1L3, SERPINB5, SGCD,
SH2D2A, SH3RF3, SHLD2, SLC5A9, SLC9A6, SLITRK4, SNAPC1, SOX2, SPCS2P4, SPIN4, SPPL3, SPRED1, SRBD1, SRGAP2D, ST3GAL3, STAT1, STT3A, STX6, STXBP5L, STYX, SYPL1, TAC3, TAF3, TAFA5, TFEC,
THAP5, THOC2, TLK1, TLR1, TM7SF3, TMED5, TMEM209, TMEM254, TMEM64, TMEM9B, TNNC1, TNRC6A, TPH1, TSPAN2, USF3, USO1, USP1, USP16, VIM2P, VLDLR, VTA1, WWTR1, ZDHHC20, ZNF117, ZNF770

Down-regulated or lower (250):
ABCG1, AC023908.1, AC104534.3, ACOX1, ACP6, ACTR1B, ADAMTS14, ADAMTSL1, AKAP1, AQP7, ARRB2, ASAP3, ATP1B3, ATP5MF-PTCD1, ATP9A, ATXN7L2, BAHD1, BBS9, BCAT1, BECN1, BICD2, BIRC5, BRSK1, C11orf98, C13orf42,
C1orf52, CA13, CA9, CADPS2, CAMK1D, CCBE1, CCDC184, CCDC198, CCDC86, CCN4, CCNDBP1, CDIPT, CDKN1A, CDS2, CHIC1, CLCN5, CLDN4, CLIC3, COPS7A, COQ9, COX15, CRACD, CSF2, CUEDC1, DCTN5,
DDHD2, DDI2, DDX47, DNAAF19, DUSP10, EIF3K, EML6, ENPP7P2, ENPP7P4, ENTPD7, ETS1, FABP5, FAM220A, FAM81A, FASTKD4, FBXL20, FHOD3, FKBP1A, FLNB, FLT4, FNBP1, FOSB, FP325317.1, GALT, GCC1,
GID8, GMDS, GNA12, GPATCH4, GPIHBP1, GPR176, GRIN2A, GSTT1, GTF2F1, GTPBP2, HABP4, HBEGF, HEPHL1, HLA-A, IFIH1, IGFBP6, IL4I1, IPPK, IRAK2, ITGA7, ITPR2, IVL, KDM1B, KIF13A, KLF12,
KLHL24, KLK4, LIPA, LLNLF-176F2.1, LONRF1, LOXL3, MADD, MAMSTR, MAP3K3, MEGF10, MFNG, MLXIP, MMP9, MPI, MRAS, MRPL30, MRPS10, MT1E, MT1JP, MT1X, MTURN, MYC, MYH15, MYH16, MYLIP,
MYO18B, NAA50, NAP1L2, NDRG4, NUDT3, OAS3, OCEL1, OLFML2B, OSBPL1A, OSTF1, OTOGL, P3H2, PALM2AKAP2, PARP12, PARVB, PAX8, PBXIP1, PDE5A, PDIA6, PECAM1, PEDS1-UBE2V1, PGAM5, PGAP4, PHC1, PHC1P1,
PHLPP1, PINK1, PIP4K2B, PLCXD3, PLPBP, PLPP4, PLTP, POLDIP2, PORCN, PPIAP22, PPIF, PPM1H, PRKAR2A, PRSS55, PSD3, PSG8, PUS10, RAB13, RBM15B, RETREG2, RHOF, RMND5B, RND3, RNGTTP1, ROBO4,
RP11-113D6.10, RP11-407P15.1, RP11-451G4.2, RP11-465B22.3, RP11-61L23.2, RP13-198D9.4, RP13-39P12.2, RPIA, RPL13AP20, RPL22L1, RPSAP19, RSAD1, RUBCN, RWDD2B, SAT1, SELENON, SEPTIN9, SERF1A, SH3BP5, SIX1, SLC16A1, SLC18B1, SLC25A33, SLC29A3, SLC9B2,
SNAPIN, SNX29, SPHK1, SQSTM1, STAT5B, STBD1, STRA6, SYBU, TBC1D13, TBC1D4, TBC1D9, TECRP1, TEX2, TGOLN2, THSD7B, TMEM170A, TMEM217, TMEM219, TMEM268, TMEM33, TMEM43, TMX2P1, TP53INP2, TRAPPC14, TREX1,
TRIP10, TRUB1, TTLL12, TUBA1A, TUFM, TVP23B, TXLNA, TYRO3, TYW2, UBAC1, UBE2L6, UBE2O, UPP1, UPRT, UST, WDR54, WDR77, XIRP2, YPEL5, ZCCHC18, ZCCHC24, ZKSCAN8P1, ZNF395, ZNF581, ZNF618
